Gene list: NPTX1 KD human GSE34551 sample 1672
Species: Homo sapiens
Database: Enrichr library Gene Perturbations from GEO
Study: GSE34551
Set type: genes differentially expressed after knockdown, knockout, mutation or overexpression of the named gene
Resource: http://www.ncbi.nlm.nih.gov/geo/

Up-regulated or higher (277):
AADACL3 ABCG2 ADAMTS1 ADAMTS5 AHNAK AHNAK2 ANKRD53 ANXA1 ANXA3 ARHGAP10 ARHGAP18 ARHGAP29 ARHGDIB ARMH4 ARRB1 ATG4B BAMBI BNC1 BRI3BP BRMS1 C1QTNF9B C4orf50 C5orf63 CALHM5 CAPS2
CAT CAV1 CAV2 CD36 CD44 CDC42EP3 CDH13 CDH2 CDH6 CFAP69 CFAP95 CGAS CGB7 CH25H CHKA CHORDC1 CHRNA9 CIMAP3 CLC CLDN1 CLRN1 COL12A1 CPEB2 CPM CPT1A
CREB5 CRIPTO3 CXCR2 CYP2B6 CYRIA DCC DDX12P DGCR11 DLX5 DNAAF4 DNM3 DRAM1 DSEL DUSP6 EDNRB EFL1P1 EMP3 ENDOD1 ENTREP1 EPHA7 ERI1 ERRFI1 ERVH48-1 ERVK-4 ERVMER34-1
ETV4 ETV5 F2RL2 F3 FAT4 FGF16 FJX1 FLI1 FLJ32742 GABBR2 GARIN1B GCNT4 GFRA1 GLRX2 GNA14 GNG12 GOLGA8DP GPAT3 GPR50 GPR87 GREM1 GUSBP9 HMOX1 HS6ST1 HTR1A
ID3 IFRD1 IGKV3-20 IL17RD IL1A IL20RB ITGA2 IZUMO2 JPH1 KBTBD8 KDR KIF27 KITLG KRTAP10-12 LACC1 LHFPL6 LINC00052 LIX1 LOC100131860 LOC645752 LOC654342 LOC729461 LPL LY6K LYN
MAML2 MAP3K5 MAT2A MBOAT1 MCF2 MFAP3L MFAP5 MID1 MIR520B MPP1 MRAP2 MRGPRE MRS2 MT1L MYOCD MYOF NABP1 NANOG NAV3 NEFL NETO1 NIBAN1 NIFK NOL6 NOP16
NPPB NSG1 NT5C2 NT5E NTN4 OGFRL1 OSMR PAK1IP1 PARM1 PARP9 PCDHA10 PCDHB5 PDE10A PDE4B PDP1 PEA15 PHLDA2 PKIB PKP2 PLAUR PLK2 PLPPR5 PMP22 PNP PNPLA4
POLR1B PRDM1 PRDM14 PRKAR1B PRNP PROM1 PRSS23 PSTPIP2 PYGO1 RAC1 RGS5 RIGI RND3 RNF144B RPP40 RPS6KA3 S100A6 S100Z SACS SCARNA5 SEMG1 SERPINB3 SERPINB4 SERPINE1 SFN
SGMS2 SH2D4A SHC3 SHLD2P1 SLC1A3 SLC25A16 SLC27A2 SLC39A14 SLC7A2 SLCO4C1 SLFN12 SLFN13 SNORA16A SNORA29 SNORA4 SNORA5A SNORA75 SNORD1C SNORD42B SNORD50A SNORD50B SNORD63 SNORD75 SNORD82 SOWAHC
SOX5 SP110 SP140 SPP1 SPRY2 SPRY4 STEAP1 STEAP1B STOML3 SVEP1 SYT11 SYTL2 TAC1 TEAD4 TFB2M TFPI2 THSD7A THY1 TIMM8A TM4SF1 TM4SF18 TMEM40 TNFAIP6 TRADD TRIML2
TRPC6 TSPYL5 UBE3D UCP1 UPP1 UTP15 UTP20 VGLL3 VHRT VSNL1 WDR3 ZNF100 ZNF253 ZNF311 ZNF398 ZNF486 ZNF493 ZNF506 ZNF677 ZNF680 ZNF682 ZNF737 ZNF826P ZNF841 ZNF90
ZNF93 ZSCAN16

Down-regulated or lower (323):
A2ML1, ABCA1, ACADSB, ACOXL, ACSS2, ACTN3, ADA, AFDN-DT, AGAP12P, AK7, AKR1C2, AKR1C3, ALDOC, ALX1, ARB2A, ARF2P, ARL9, ARRDC3, ARRDC4, AS3MT, ATG10, ATG9A, ATOSA, ATP11A, ATP1A2,
ATP1B2, ATP2B4, AUTS2, BACE1, BCL2L11, BCL6, BNC2, BNIP3, BNIP3L, BST2, C10orf88, C2orf78, CAB39L, CADM2, CALB2, CALCRL, CALR3, CAMK2N1, CARF, CATSPER2P1, CAVIN3, CCDC110, CCL26, CCNG2, CCT6B,
CDH9, CDSN, CEP70, CFAP20DC, CFAP263, CGNL1, CHD3, CHGB, CIT, CLDN20, CLDN4, CLIP3, CLYBL, CPT1C, CPXM2, CRABP2, CREBRF, CTSK, CUZD1, CXXC4, DAXX, DAZL, DCAF8, DENND6A, DICER1-AS1,
DNAJB4, DORIP1, EFNA5, EIF2D, EIF4EBP2, ENO2, ENO3, EPHA4, ERO1B, FAM114A1, FAM149B1, FAM27E3, FBXL20, FBXO8, FEZ1, FEZF1, FGD5, FGF11, FGFR2, FIGNL2, FLJ37201, FMO4, FN3K, FST, GABRA3,
GALNT5, GAS6, GFOD3P, GKAP1, GNG7, GNG8, GOLGB1, GPC6, GPCPD1, GPSM2, GRAP, GREB1L, GSDMB, GSTM1, GUSBP2, GUSBP4, GXYLT2, H1-3, H1-6, H3C1, H4C15, HAPLN3, HCN1, HEPH, HGSNAT,
HIVEP2, HRC, HS3ST5, HSD17B14, HSPA7, HSPB8, HTR1D, ICMT-DT, ID2, IFI16, IFT70B, IFT80, IGFBP5, ILF3-DT, INSIG2, IPMK, KATNAL2, KDM3A, KIAA0319L, KIR2DL1, KLHL24, KLRC4-KLRK1, LDB2, LDHC, LGALS3BP,
LGI2, LIN7A, LINC00339, LMBRD2, LOC100049716, LOC100129033, LOC100130691, LOC100130876, LOC100287896, LOC102724862, LOC400997, LOC554206, LOC646903, LRIG1, LRRC2, LRRC37A2, LRRC37B, MAGI3, MAP1LC3C, MAP2, MAPK10, MAPRE3, MBNL3, MFGE8, MGARP,
MICAL2, MIF4GD, MKI67, MPI, MSL3B, MTAP, MX1, MX2, MYB, MYF6, NAP1L2, NAP1L5, NCAM1, NCAM2, NCK2, NCR3LG1, NEBL, NEGR1, NID1, NIPSNAP2, NPTX1, NR6A1, NUBPL, OLIG3, ORM1,
OTX2, P4HA2, PABPC5, PAK3, PBX2, PCCA, PCDH18, PCDHB16, PDE6B, PDK1, PDK3, PDZD11, PIK3R3, PIR, PLA2G2A, PLCB1, PLCL2, PPP1R3C, PRKCH, PRKG1, PROS1, PRTG, PSD3, PTGIS, PVALB,
RAB25, RAB3C, RAB6B, RADX, RALGPS2, RARB, RASSF4, RBMS3, RHOBTB3, RNF170, RNU4-1, ROBO2, RORA, SATB2, SC5D, SCMH1, SCNN1A, SDHAF4, SELENOP, SEMA6D, SEPTIN14P20, SERPINF1, SERTAD2, SESN3, SETDB1,
SFRP1, SLC15A1, SLC35E2A, SLC44A2, SLITRK1, SLITRK3, SMIM14, SMOC2, SNCG, SNORA50A, SNORA56, SNORA70, SNORA71D, SNORA73A, SNORD21, SNORD33, SNORD38B, SNORD41, SNORD4A, SNORD54, SNTG2, SPIC, SPINK1, SPRR2F, SPRY3,
SSBP2, ST3GAL3, STC1, STK17B, STXBP5L, SUCLG2, SULF1, SYNE4, SYNJ1, SYT10, SYT6, TBC1D8B, TCEAL2, TCF19, TCP11L2, TESC, TET2, TMEM106B, TMEM123, TMEM45A, TMPRSS2, TOB1, TOX, TRANK1, TSPAN8,
TTC32, TTLL1, TUBGCP5, TXNIP, UBALD2, UCP2, UGT3A1, UPK1A, USP11, USP51, VWDE, XG, YPEL1, ZBTB20, ZC3H6, ZHX2, ZNF25, ZNF426, ZNF438, ZNF518B, ZNF521, ZNF652, ZSCAN23
